GEN1
Homo sapiens, CM4AI KOLF21J CRISPRi Gene Perturbation Atlas, Harmonizome

Up-regulated genes (222):
KRT81, ADAMTS1, EPG5, TAFA3, CLDN14, PRAM1, FBXO44, PSTPIP1, PRSS33, TRPV6, KCNK7, C11orf91, PCDHGA11, SBK3, ADRA1B, RSPO3, KLK7, HK1, TRPM5, MBD2, SLC9A3, LACTBL1, ZCCHC12, RSRC1, GPD1,
NUTM2F, CCDC89, CNOT3, LY86, LRRC31, HTR4, GABRR2, BNIP5, USP8, GSC2, SPATA31G1, ZNF548, SIRPB2, CLEC2A, PPP1R3A, PTH2, SIGIRR, CDCP2, IL18, TNIP3, DNAJB1, PGLYRP1, USP5, MAG, MRE11,
VSIG10L2, FCN3, ABHD13, PCDHB1, FAM167A, TNFRSF4, SCG2, NOTUM, ILDR2, LIN7A, CRB1, MYOCOS, LAMTOR3, ABCD2, NHLRC3, CDH19, IL5RA, IL31RA, NR1H2, CSTF2T, LOXL4, NLRP5, WT1, BGN, RNF141,
OR13G1, SERPIND1, NKX3-1, MINAR2, KLF9, PTPN20, EMX2, OR2A5, EXOC3L4, HES3, CATSPER3, GSTT2, PPBP, SPATA31A6, TBX15, NUP214, SELPLG, IL36R, LRRC10B, SAA2, CRYGA, AVPR1A, PCDHA2, RMND5A, CLEC3A,
SLC4A1, SRPX2, DGCR6, SLC5A9, PLEK2, IYD, SIGLECL1, IGBP1, NFILZ, FHL5, RNF10, DQX1, KRT86, POU2AF2, HBZ, ATP1A4, CHRNA4, SLC2A5, EPHA10, CST1, CPNE6, C3orf22, DRG1, H3C3, KLK14,
CHI3L2, SLC22A24, LMAN1L, ZNF831, KRT3, RNF112, MRLN, ZNF570, TRIM50, FER1L5, NT5C1A, MMRN1, C5orf52, TFAP2A, CCDC134, RIMS1, SLC34A3, CLDN16, RWDD3, CSNK2A2IP, MEOX1, ZNF648, ROPN1, HSPA1L, ADAMTS18,
CFAP107, APCDD1, TENT5C, TMUB2, C18orf63, CYP26C1, GOLGA6L4, CHRM1, CHCHD5, SAG, ZNF410, POMT1, ADCY4, FBXO9, DIO3, PRSS22, FAP, TH, SPRR2A, MIA, C3AR1, GBX1, NTN3, OR52E4, GOLGA6A,
TRPV5, NDN, KCNU1, SPINK7, GPR62, IGFL2, CTAGE9, MRC1, GALR2, TEX19, TOMM34, OR6F1, MMP20, C11orf42, SMPD1, NPIPA8, CIMIP4, OBI1, PRSS55, TMPRSS13, ZFYVE27, OR56B1, OR52N2, CD5L, RAPGEF2,
OSBP2, SLC14A1, THRSP, IFIT2, UNC93A, RAPGEF4, FABP9, C1QA, LRRC24, KBTBD12, H2BC3, CLEC19A, SLC17A8, GMFG, P2RY13, ROM1, TRIM5, TSPO2, PLD3, BCO1, ANKRD55, TLDC2
